Organism: Homo sapiens
Source: Enrichr library Table Mining of CRISPR Studies
Set type: hits from tables of published CRISPR screens

Genes (22):
- ACTBL2 (actin beta like 2)
- AJUBA (ajuba LIM protein)
- ANAPC1P1 (ANAPC1 pseudogene 1)
- ANKRD1 (ankyrin repeat domain 1)
- BAX (BCL2 associated X, apoptosis regulator)
- CCN1 (cellular communication network factor 1)
- CCN2 (cellular communication network factor 2)
- CDKN1A (cyclin dependent kinase inhibitor 1A)
- COL12A1 (collagen type XII alpha 1 chain)
- CPA4 (carboxypeptidase A4)
- FGF21 (fibroblast growth factor 21)
- FOS (Fos proto-oncogene, AP-1 transcription factor subunit)
- FOXD3 (forkhead box D3)
- GDF15 (growth differentiation factor 15)
- GH1 (growth hormone 1)
- MAP2K6 (mitogen-activated protein kinase kinase 6)
- MAP3K8 (mitogen-activated protein kinase kinase kinase 8)
- MDM2 (MDM2 proto-oncogene)
- PINK1 (PTEN induced kinase 1)
- SPANXC (SPANX family member C)
- TP53 (tumor protein p53)
- TP53I13 (tumor protein p53 inducible protein 13)

Gene list: Yap rassf regulated target genes, PMC5687617 (Table1)
Study: PMC5687617
